Neutrophil Vitro Cytokine Stimulation GSE40548 2
Homo sapiens, Enrichr library RNAseq Automatic GEO Signatures Human

Study: GSE40548
Set type: genes differentially expressed between conditions of a GEO RNA-seq study

Up-regulated or higher (250):
ABC7-481722F1.1, AC000078.5, AC004381.6, AC005776.1, AC012314.19, AC022182.2, AC067945.3, AC104534.3, ADGRF5P1, ADRB2, AEN, AHR, AKIRIN2, AP000354.2, ARF4, ATAT1, ATF3, ATF4, ATP1B3, ATXN1, BATF, BATF2, BCL2A1, BTG2, BTG3,
C10orf55, C11orf71, C17orf107, C21orf91, CASP4, CASS4, CCL3L3, CCL4L2, CCNH, CCR1, CD274, CD2BP2, CD55, CD69, CDADC1, CDK2, CDKN1A, CHMP1B2P, CHMP4BP1, CISH, CLEC4A, CLEC4D, CLEC7A, COQ10B, CRLF1,
CSRNP1, CXCL1, CXCL3, CXCL8, DAPP1, DAXX, DCUN1D3, DDX3Y, DDX5, DIPK2A, DNAJB9, DNTTIP2, DOCK8-AS1, DSE, DUSP1, DUSP5, ECE2, ECHDC1, EDN1, EGR1, EGR2, EGR3, EIF1, EIF3I, EMP1,
ERI2, ERVK3-1, ETF1, ETS2, EXOSC4, F3, FCGR2A, FCGR2B, FCGR2C, FFAR2, FOS, FOSL1, G0S2, GBP1, GCLM, GPR4, GPR65, GPR82, GTF2IP12, GYG1, GZF1, H2BC18, HBEGF, HCAR1, HCAR2,
HCAR3, HES1, HLX, HNRNPA2B1, HNRNPU, HRH1, HRH4, HSPA6, ICAM1, ICAM4, IDI1, IER5, IFIT2, IGHMBP2, IL1A, IL1B, IL1RN, IL36R, INTS6, IVNS1ABP, JUNB, KATNBL1, KLF2, KLF6, KRT18P34,
KRT8P42, LAMTOR3, LARP1BP2, LRG1, LRIF1, LYRM1, MAFF, MAFK, MAPRE1, MED29, METTL22, MTMR9LP, N4BP2, NABP1, NAMPTP1, NAP1L4P1, NET1, NFE2L3, NFKBIZ, NUDT16L2P, NXT1, OLR1, OR5BK1P, OSM, P2RY14,
PAF1, PALLD, PCF11, PDE4B, PDSS1, PELI1, PGS1, PHTF1, PIGA, PIM1, PITRM1, PLAC9, PLAU, PLEK, PLEKHG6, PLK2, PLSCR2, PNP, POU5F1, POU5F1P3, PPBPP1, PPIF, PPIL1, PPP1R15A, PPP1R15B,
PPP1R3B, PRNP, PROCA1, PROK2, PTGS2, PTX3, RAB1A, RHBG, RHOH, RIPK2, RLIM, RP11-16E23.4, RP11-211G3.2, RP11-333E13.4, RP11-371E8.4, RP5-1053E7.3, RSBN1, SAMSN1, SAT1, SCARF1, SCIN, SCLY, SCNN1A, SELENOK, SERP1,
SERPINB1, SERTAD1, SFPQ, SGK1, SLC1A5, SLC2A3, SOCS3, SPTA1, SRF, SRSF3, SRSF5, SUB1, SUPT6H, SYN2, TAFA2, TCHH, THBD, TIFA, TIPARP, TLNRD1, TMEM52B, TMF1, TNFRSF10D, TNFRSF1A, TNFSF15,
TNFSF8, TP53INP2, TPM4, TPT1, TRA2B, TRGC1, TRGC2, TRIB1, TRIM25, TRIM38, TRMT10A, ULK4P1, UPP1, VPS9D1, WSB1, ZFP36, ZNF155, ZNF184, ZNF200, ZNF222, ZNF226, ZNF230, ZNF276, ZNF563, ZNF620

Down-regulated or lower (250):
AGAP2, TNFRSF10B, FAM20A, DDIT4, SH3GL1P1, PHC2, ERCC5, RP1-130H16.18, RCC2, RP11-428G5.7, LOXL1, SLC22A13, UBE2C, SIPA1, DNAJB5, CXCR4, STK40, TRMO, FAF2, RAB3D, OTUD1, LOC102723475, BMF, TMEM252, VNN3P,
MKNK2, SH3BP2, TXNIP, MCC, SLC15A4, TSEN54, MID1IP1, SIGLEC14, TNFRSF1B, ISL2, AP5B1, NQO2, MAEA, RGS2, RP11-113D6.10, NADK, RAVER1, C1orf74, C16orf54, PILRB, PRR7, SLC67A1-AS, HOXA3, RP11-358L22.2, FOLR3,
TRAF3IP3, PHF12, DHCR7, EVA1B, MOB3A, NAPRT, MEF2D, ASB2, ZFX, TNNI2, MRTFA, BTG1, OXSR1, MEFV, SETD1B, FBXO33, KCTD20, CHST2, ZBED1, FAM86EP, CERK, PIM2, PCTP, DOK3, RP11-163E9.2,
TNFRSF8, SASH3, BTBD2, NFKBIE, DYRK1B, PPCDC, RGS1, RPL5P23, SLC6A20, ITPRIP, ZNF552, LSMEM1, LLNLR-271C9.1, SYN1, LRFN1, DHX34, P2RY2, RRM2B, CHSY1, MFSD2A, CARD19, TKTL1, FAM110A, JDP2, AC007272.3,
SMAD4, IRGM, C5AR2, ZBTB7B, FAM86C1P, KCNE3, RUBCNL, SH2D3C, IFRD1, RPS2P45, NLRP6, TNFSF14, SLC16A6, HAUS1P1, SLC25A51, ZNF217, SNN, GTF2IRD2P1, AMPD2, PEAK3, SESN2, SH2B3, NDEL1, DNAI7, GRAMD2A,
MED18, DCUN1D2, NACC2, PLAUR, RPL21P44, ZBTB18, ZFP91-CNTF, ARRDC3, ITGA2, RTL5, RBMS1P1, VPS18, PLAGL2, FBXL3, KLHL21, RGS18, APBB3, CDK5R1, CTH, TSSK3, SNRK, ZFP36L2, CARS2, TM9SF2, ZC3H12A,
MXD3, FAM86B3P, SAP25, FAM217B, DDX20, LFNG, NUAK2, SLX9, C5AR1, FADD, MAN2A2, XXBAC-BCX105D18.9, PGAM2, HCG27, LTB4R2, NFKBID, TMX2P1, XKR8, ORAI3, CLCF1, DDX11L9, TBCC, HERPUD1, SIK1, AL135745.1,
CH507-42P11.8, CDKN1B, IRS2, ANKRD13D, RP11-44F14.4, RIN3, TNFAIP2, TMCC3, PHB1P6, BEST1, NINJ1, PELO, RHOF, TIGD3, RELL1, IRF2BPL, KLF13, ALG1L13P, ATOSB, THBS1, RNF166, CLK4, LRRC70, HTR3B, EPOR,
CIDECP1, UNKL, OTX1, LINGO3, NSUN5P1, CHST7, ACP6, FGR, ABHD17C, RCBTB2P1, FRAT1, THEMIS2, ZNF473, ALG1L3P, ZNF746, FRAT2, SLC45A4, RASSF2, HSH2D, SEMG1, TEPSIN, LYSMD1, ZNF18, CTD-2561J22.2, MXD1,
CA4, FAM86B1, UBALD2, SH2B2, GPX3, NUP50, AC008810.1, ARRDC2, CHKB, NOCT, ATP6V0B, PRMT2IP, USF1, FAM86DP, NRARP, EREG, DNAH10OS, RUNDC1, FAM86C2P, TSPAN16, IL10RA, HSPBAP1, CENPUP2, NHSL2, CBX8
